MYC_Activation - 21 days_GDS2025_727_mouse_Pancreatic islet beta cells
Mus musculus (genes given as human orthologs), Harmonizome dataset GEO Signatures of Differentially Expressed Genes for Gene Perturbations

Study: GDS2025
Link: http://www.ncbi.nlm.nih.gov/geo/query/acc.cgi?acc=GDS2025
Set type: gene perturbation
Association: gene-gene associations by differential expression of gene A following perturbation of gene B
Measurement: gene expression by microarray

Increased expression (255):
ACSL5, ACTA2, ACTR6, ADH7, AGTR2, AK1, AKAP8, ALAS1, ALOX12, ALPG, ANGPT1, ANKRD28, ANXA6, APBB1IP, ATN1, ATP7A, B3GALT1, B4GALNT1, BASP1, BIK, BRCA2, BTG1, BZW2, CADPS, CARM1,
CASP8, CCDC12, CCK, CCNB1, CCNG2, CCR8, CD14, CD5, CDCA7L, CELF4, CIC, CIDEA, CIP2A, CKS2, CLK3, COL15A1, COL3A1, COMT, COX6B2, CPT2, CRABP2, CREB1, CSNK1E, CSTB, CWC22,
DAB2IP, DCTN3, DLGAP5, DLK1, DNM1, DOCK7, DOK2, DPM3, DPPA5, DPYSL4, DSC3, DUSP16, DYRK1B, ECT2, EHMT2, EIF1AY, EIF3B, ENDOU, EYA4, FBXO21, FGF6, FGR, FLVCR2, FNBP4, FOXO3,
FXR1, GABRA6, GADD45B, GALNT1, GMIP, GNG10, GNG2, GPANK1, GTF2A2, HABP2, HCLS1, HES1, HMGB2, HMOX1, HMX1, HOXD3, HPCA, HS1BP3, HSD11B1, HTR2C, HTR4, IGSF8, IMP4, INPP1, IRF4,
IRGM, IRS2, ITPR1, JPT1, JUN, KCNK1, KCNK4, KDM3A, KL, KLF10, KMT2E, KRT1, KRT13, KRT20, L1CAM, LAPTM4A, LCOR, LDB1, LGALS1, LOC102723475, LYST, MAF, MAGED2, MAP7, MARCKSL1,
MCEE, MGAT3, MGP, MIA2, MLF1, MLLT11, MR1, MRAP, MRPL36, MRPL52, MTHFD2, MUSK, MXI1, MYEF2, MYH2, MYT1, NCBP1, NDUFA10, NDUFA6, NKX1-2, NMB, NPR3, NSG1, NT5DC2, NTN1,
OGG1, OLR1, ORC2, ORMDL3, PDAP1, PDE1B, PDK1, PFDN2, PHEX, PHKA1, PHLDB1, PITPNM1, PLAUR, PLEKHA5, PLS3, PNCK, PNMT, PNRC2, POSTN, PPY, PREB, PRKAR1A, PRKDC, PSPC1, PTH,
RABEP1, RAD21, RAD52, RAMP1, RASA3, RASAL1, RBBP4, RBM38, RBMS1, RDH16, RDH5, RGS2, RHO, RHOQ, RORC, RTN1, RUFY3, S100A16, S100A6, SASH1, SCAF8, SEM1, SEMA6A, SEMA6C, SEMA6D,
SEPTIN7, SERPINA1, SERPINE2, SIX4, SLC27A5, SLC33A1, SLC37A4, SLC66A3, SLC6A15, SLC9B2, SMC2, SOX4, SP3, SPMAP2, SPRR1A, SPSB1, SQSTM1, SSR4, STAM, STK40, STMN4, STRAP, STRN3, SUCLA2, SYK,
TAGLN, TBP, TBX15, TCL1A, THBD, TM7SF2, TMEFF2, TMOD3, TNKS2, TOP2B, TOP3A, TPD52L2, TSKU, TSPAN4, TTK, TUBA1A, TXNDC16, UBD, UBE2T, UBP1, UCHL1, UPK3B, UQCRC2, UTP4, UTRN,
XRCC2, YWHAH, ZNF148, ZNF598, ZNF644

Decreased expression (228):
AASS, ABLIM1, ADIPOQ, ADIPOR2, ADORA1, AGRN, AIFM1, AK3, AKR1B1, ALAS2, ALDH1A3, ANAPC11, ANGPTL4, APLNR, ARF5, ARFGAP3, ARHGEF5, ARL6IP4, ATG7, ATP6AP2, BCAT2, BCKDHB, BROX, CACNB3, CAPN5,
CAT, CCND1, CCR1, CCT4, CD74, CD99L2, CDC73, CDH4, CDON, CEL, CELA1, CELA2A, CERK, CHCHD10, CKB, CLEC16A, COCH, COMMD7, COPZ2, CPSF3, CRCP, CRELD2, CRKL, CRYGD, CSNK1G2,
CTRB2, CTRL, CTSG, CYFIP2, DDT, DDX50, DENND4C, DIO1, DNAJB1, DNAJB2, DNASE1L2, DTYMK, DUSP11, DUT, ECE1, EHF, EIF2AK4, EIF5B, ERCC4, ERGIC2, ERO1B, ESRP1, EXO1, FAM151A, FHDC1,
FHOD3, FKBP11, FKBP1B, FKBP2, FKBP4, FOXF1, FOXN1, FRZB, FXN, FXYD3, G6PC2, GADD45G, GALK1, GALNT6, GATM, GCAT, GCDH, GIMAP4, GNAI3, GNMT, GPR12, GSTK1, HLA-DRB5, HSD3B1, HSF2,
HSPE1, HSPH1, IFIT1B, IFT20, IL17D, IL1R1, IMMT, ITPKB, KIAA0319L, KIAA1191, KIAA2013, KIF5B, KYAT3, LARP7, LCK, LDLR, LEP, LSM7, MANF, MCFD2, METTL8, MIA3, MID2, MMP7, MOS,
MSC, MYH9, MYL9, NARS1, NDE1, NDUFS2, NKAIN1, NPTX2, NR6A1, NRP1, NUCB2, NUDT3, NUPR1, OGA, OGFOD2, OXCT1, P2RX6, PAG1, PAPSS2, PCSK1, PHOX2B, PLA2G5, PLTP, PLXND1, PNLIPRP1,
POMP, PON2, POU5F1, PPARGC1A, PPP1R12C, PPP1R1A, PPRC1, PRADC1, PRDX6, PREP, PRKD1, PROM1, PRSS1, PRSS2, PRSS8, PSEN2, PSMG4, PTPN14, PTPRF, PXK, RAB24, RAD17, RASD1, RBM39, RGS4,
RNASE1, RNF112, RNF44, RPL38, RXRG, RYK, SCRG1, SELENOS, SELENOT, SERPINB6, SH2D1A, SH3GLB1, SHMT2, SLC22A23, SLC2A2, SLC6A9, SLC7A11, SLC7A9, SMAP1, SMARCA2, SPAST, SPEF1, SPOCK2, SPRED2, STAT1,
STXBP3, SUGP2, SUMF1, SYCN, TBXAS1, TCF7L1, TGM3, TH, TIMM10B, TMED3, TMEM229B, TMEM68, TNFRSF11A, TNFRSF17, TP53INP2, TSLIG3A, TSPAN33, UBA5, UBXN4, UQCR11, VAMP5, WSB2, XBP1, XCL1, YARS1,
ZC3H14, ZDHHC9, ZG16
